Organism: Homo sapiens
Source: Harmonizome dataset Tahoe Therapeutics Tahoe 100M Perturbation Atlas
Set type: drug perturbation
Association: gene-drug perturbation associations by differential expression of gene following drug perturbation
Measurement: gene expression by RNA-seq

Increased expression (100):
- NKD1 (NKD inhibitor of Wnt signaling pathway 1)
- WWOX (WW domain containing oxidoreductase)
- FTL (ferritin light chain)
- RPL35A (ribosomal protein L35a)
- TNS3 (tensin 3)
- MGAT5 (alpha-1,6-mannosylglycoprotein 6-beta-N-acetylglucosaminyltransferase)
- RUNX1 (RUNX family transcription factor 1)
- HDAC4 (histone deacetylase 4)
- ITPR2 (inositol 1,4,5-trisphosphate receptor type 2)
- SNTB1 (syntrophin beta 1)
- YAP1 (Yes1 associated transcriptional regulator)
- PTPN14 (protein tyrosine phosphatase non-receptor type 14)
- SLC2A1 (solute carrier family 2 member 1)
- ZNRF3 (zinc and ring finger 3)
- SYT1 (synaptotagmin 1)
- MYH9 (myosin heavy chain 9)
- IMMP2L (inner mitochondrial membrane peptidase subunit 2)
- EEF1A1 (eukaryotic translation elongation factor 1 alpha 1)
- MSI2 (musashi RNA binding protein 2)
- RPS19 (ribosomal protein S19)
- VMP1 (vacuole membrane protein 1)
- RAD51B (RAD51 paralog B)
- POTEF (POTE ankyrin domain family member F)
- TRA2B (transformer 2 beta homolog)
- SMYD3 (SET and MYND domain containing 3)
- SEPTIN9 (septin 9)
- ACTN4 (actinin alpha 4)
- CTDSPL (CTD small phosphatase like)
- WNK1 (WNK lysine deficient protein kinase 1)
- HIVEP2 (HIVEP zinc finger 2)
- RPL31 (ribosomal protein L31)
- EIF4G2 (eukaryotic translation initiation factor 4 gamma 2)
- RPL37A (ribosomal protein L37a)
- AOPEP (aminopeptidase O (putative))
- OGT (O-linked N-acetylglucosamine (GlcNAc) transferase)
- INTS6 (integrator complex subunit 6)
- COBL (cordon-bleu WH2 repeat protein)
- CEMIP (cell migration inducing hyaluronidase 1)
- MYCBP2 (MYC binding protein 2)
- MTCL1 (microtubule crosslinking factor 1)
- ARID1B (AT-rich interaction domain 1B)
- LUC7L3 (LUC7 like 3 pre-mRNA splicing factor)
- RERE (arginine-glutamic acid dipeptide repeats)
- RPLP1 (ribosomal protein lateral stalk subunit P1)
- ETNK1 (ethanolamine kinase 1)
- GMDS (GDP-mannose 4,6-dehydratase)
- RPL28 (ribosomal protein L28)
- CHST11 (carbohydrate sulfotransferase 11)
- CEMIP2 (cell migration inducing hyaluronidase 2)
- PPFIBP1 (PPFIB scaffold protein 1)
- ATP5F1B (ATP synthase F1 subunit beta)
- NSMF (NMDA receptor synaptonuclear signaling and neuronal migration factor)
- CD46 (CD46 molecule)
- MBNL1 (muscleblind like splicing regulator 1)
- EXOC4 (exocyst complex component 4)
- FAT1 (FAT atypical cadherin 1)
- SMAD3 (SMAD family member 3)
- SFPQ (splicing factor proline and glutamine rich)
- USP9X (ubiquitin specific peptidase 9 X-linked)
- MCC (MCC regulator of Wnt signaling pathway)
- TGFBR2 (transforming growth factor beta receptor 2)
- BRD2 (bromodomain containing 2)
- SPATA13 (spermatogenesis associated 13)
- RPL3 (ribosomal protein L3)
- RPS23 (ribosomal protein S23)
- PKM (pyruvate kinase M1/2)
- RPLP2 (ribosomal protein lateral stalk subunit P2)
- FYN (FYN proto-oncogene, Src family tyrosine kinase)
- H1-2 (H1.2 linker histone, cluster member)
- GPHN (gephyrin)
- ATXN1 (ataxin 1)
- MCL1 (MCL1 apoptosis regulator, BCL2 family member)
- TBC1D5 (TBC1 domain family member 5)
- ATP1A4 (ATPase Na+/K+ transporting subunit alpha 4)
- GALNT18 (polypeptide N-acetylgalactosaminyltransferase 18)
- ROBO1 (roundabout guidance receptor 1)
- PCBP2 (poly(rC) binding protein 2)
- WDR43 (WD repeat domain 43)
- POLA1 (DNA polymerase alpha 1, catalytic subunit)
- FNDC3B (fibronectin type III domain containing 3B)
- IGF1R (insulin like growth factor 1 receptor)
- FHIT (fragile histidine triad diadenosine triphosphatase)
- RPS11 (ribosomal protein S11)
- TBL1XR1 (TBL1X/Y related 1)
- EIF4G1 (eukaryotic translation initiation factor 4 gamma 1)
- PDE4D (phosphodiesterase 4D)
- PUM2 (pumilio RNA binding family member 2)
- AGAP1 (ArfGAP with GTPase domain, ankyrin repeat and PH domain 1)
- VPS13B (vacuolar protein sorting 13 homolog B)
- GSE1 (Gse1 coiled-coil protein)
- RBM26 (RNA binding motif protein 26)
- IGF2BP3 (insulin like growth factor 2 mRNA binding protein 3)
- HNRNPH1 (heterogeneous nuclear ribonucleoprotein H1)
- RPS29 (ribosomal protein S29)
- SRRM2 (serine/arginine repetitive matrix 2)
- AXIN2 (axin 2)
- H1-4 (H1.4 linker histone, cluster member)
- MYO1D (myosin ID)
- HNRNPDL (heterogeneous nuclear ribonucleoprotein D like)
- PALS2 (protein associated with LIN7 2, MAGUK p55 family member)

Decreased expression (100):
- AKAP12 (A-kinase anchoring protein 12)
- ROBO2 (roundabout guidance receptor 2)
- HSP90AB1 (heat shock protein 90 alpha family class B member 1)
- TMSB4X (thymosin beta 4 X-linked)
- SLC5A3 (solute carrier family 5 member 3)
- RPS24 (ribosomal protein S24)
- TPT1 (tumor protein, translationally-controlled 1)
- TPM4 (tropomyosin 4)
- ARL6IP1 (ARL6 interacting reticulophagy regulator 1)
- ANO1 (anoctamin 1)
- VCL (vinculin)
- HSP90B1 (heat shock protein 90 beta family member 1)
- RAD21 (RAD21 cohesin complex component)
- KRT18 (keratin 18)
- EPCAM (epithelial cell adhesion molecule)
- SERPINE1 (serpin family E member 1)
- CANX (calnexin)
- CALM2 (calmodulin 2)
- PERP (p53 apoptosis effector related to PMP22)
- RSL1D1 (ribosomal L1 domain containing 1)
- ZBTB20 (zinc finger and BTB domain containing 20)
- EGR1 (early growth response 1)
- NAP1L1 (nucleosome assembly protein 1 like 1)
- DUSP6 (dual specificity phosphatase 6)
- KRT8 (keratin 8)
- H3-3B (H3.3 histone B)
- CBX3 (chromobox 3)
- AHNAK (AHNAK nucleoprotein)
- P4HA1 (prolyl 4-hydroxylase subunit alpha 1)
- HSPA5 (heat shock protein family A (Hsp70) member 5)
- LDHA (lactate dehydrogenase A)
- SLC38A2 (solute carrier family 38 member 2)
- RPL26 (ribosomal protein L26)
- ZKSCAN1 (zinc finger with KRAB and SCAN domains 1)
- KLF5 (KLF transcription factor 5)
- ANKHD1 (ankyrin repeat and KH domain containing 1)
- LOC102724023 (glutamine amidotransferase class 1 domain containing 3B)
- PGK1 (phosphoglycerate kinase 1)
- TOP2A (DNA topoisomerase II alpha)
- RPS6 (ribosomal protein S6)
- GCC2 (GRIP and coiled-coil domain containing 2)
- NUCKS1 (nuclear casein kinase and cyclin dependent kinase substrate 1)
- YBX3 (Y-box binding protein 3)
- MYL12B (myosin light chain 12B)
- HSPD1 (heat shock protein family D (Hsp60) member 1)
- LAMA4 (laminin subunit alpha 4)
- SLC1A5 (solute carrier family 1 member 5)
- NPM1 (nucleophosmin 1)
- MRPS6 (mitochondrial ribosomal protein S6)
- TRMT11 (tRNA methyltransferase 11)
- SLC2A3 (solute carrier family 2 member 3)
- TXNIP (thioredoxin interacting protein)
- NIPSNAP2 (nipsnap homolog 2)
- PTMA (prothymosin alpha)
- GARS1 (glycyl-tRNA synthetase 1)
- TM4SF1 (transmembrane 4 L six family member 1)
- BZW1 (basic leucine zipper and W2 domains 1)
- HMGB2 (high mobility group box 2)
- HSP90AA1 (heat shock protein 90 alpha family class A member 1)
- RPL18 (ribosomal protein L18)
- PRPF40A (pre-mRNA processing factor 40A)
- ZFP36L1 (ZFP36 like 1 zinc finger CCCH-type)
- ITGA2 (integrin subunit alpha 2)
- NPAS2 (neuronal PAS domain protein 2)
- SOX4 (SRY-box transcription factor 4)
- ERRFI1 (ERBB receptor feedback inhibitor 1)
- PDGFA (platelet derived growth factor subunit A)
- CCND1 (cyclin D1)
- ZFR (zinc finger RNA binding protein)
- ACTG1 (actin gamma 1)
- RPLP0 (ribosomal protein lateral stalk subunit P0)
- ACTR2 (actin related protein 2)
- EMP1 (epithelial membrane protein 1)
- PTTG1IP (PTTG1 interacting protein)
- MORF4L2 (mortality factor 4 like 2)
- SSB (small RNA binding exonuclease protection factor La)
- KLF6 (KLF transcription factor 6)
- ZNF33A (zinc finger protein 33A)
- ANXA3 (annexin A3)
- IRF2BP2 (interferon regulatory factor 2 binding protein 2)
- NAPG (NSF attachment protein gamma)
- KIZ (kizuna centrosomal protein)
- RACK1 (receptor for activated C kinase 1)
- NACA (nascent polypeptide associated complex subunit alpha)
- SRP72 (signal recognition particle 72)
- CTNNA1 (catenin alpha 1)
- CSDE1 (cold shock domain containing E1)
- TAF1D (TATA-box binding protein associated factor, RNA polymerase I subunit D)
- COPB1 (coat protein complex I subunit beta 1)
- CCDC47 (coiled-coil domain containing 47)
- RPS27A (ribosomal protein S27a)
- KDM3A (lysine demethylase 3A)
- S100A10 (S100 calcium binding protein A10)
- THRAP3 (thyroid hormone receptor associated protein 3)
- CAVIN1 (caveolae associated protein 1)
- NT5C3A (5'-nucleotidase, cytosolic IIIA)
- PABPC1 (poly(A) binding protein cytoplasmic 1)
- SMC4 (structural maintenance of chromosomes 4)
- S100A4 (S100 calcium binding protein A4)
- RPS12 (ribosomal protein S12)

Gene list: Folic acid_SW480
Folic acid perturbation in SW480 cell line (Tahoe Therapeutics)
